Signature: ADRIAMYCIN
Species: Homo sapiens
Database: PTMsigDB
Category: sites that change under a treatment, curated by PhosphoSitePlus

Proteins with sites that go up (3):
- CDK1 (cyclin dependent kinase 1): Y15 up; PMID 12912980, 10770932
- H2AX (H2A.X variant histone): S139 up
- TP53 (tumor protein p53): S15 up; S20 up; S315 up; S33 up; S37 up; S392 up; S46 up; S6 up; S9 up; T18 up; PMID 11244509, 11314044, 12519780, 12082529, 11030628, 11447225 and 21 more
